# YPEL3

Organism: Homo sapiens
Source: CM4AI KOLF21J CRISPRi Gene Perturbation Atlas, Harmonizome

Up-regulated genes (207):
AKR7A3 CLDN15 TBC1D3B TRIM10 USP26 TMEM52B SGCE ADGRV1 OR13A1 FCHSD1 INPP5B VWA5B2 SRPX2 GOLGA6D SERPINA12 BMP3 ZAR1 PCDHGB5 KCNJ1 RUBCN MYMK GNA15 IL16 TMEM202 SLC16A6
IL6 FOXN2 KIF12 PEX13 RGS13 CCDC198 CCN2 PACSIN1 CIBAR2 C1QTNF9B PCDHAC2 CD69 ADH1A ESPNL GLP2R STEAP4 TBX20 TGM7 OR4M2 GNAI1 CHRNB1 KCNE1 YIPF7 TMEM176A CD209
SGF29 RASGEF1B ABCA8 OR2AT4 INHBC TEX38 LIMS3 PAX7 KCNJ9 SPATA31G1 ASAH2 GREB1L ASB15 EGR3 CCDC42 AJAP1 DNAJC22 ARRDC5 CRYGA ZNF578 KLK15 ST3GAL5 NIPSNAP3A PSKH2 OR2L2
MEPE CD8B2 SOX18 TRPM2 HAO2 SSTR1 MPG CCN3 MAL DEFB107B SPAG6 FITM1 TMEM276-ZFTRAF1 CHIT1 MTRES1 CHTF18 NPIPA3 PSPH HNF1B MYO1A SERINC4 ZNF491 ANKRD2 TEX12 MAEL
PON1 CCDC158 CACNA1G H4C14 TRAP1 PSMA8 OR51M1 RFPL3 WFDC13 STOML3 MYO7B ANKRD22 BTNL3 CHI3L2 FAM167A HSF4 TTC16 KDM7A AMER2 ERLN CSF3R SP7 RPL35A RBBP8NL MUC2
PHKB IRX5 SULT2A1 ZNF726 EPHA3 FZD1 PROK1 PLG OR52K1 CFAP221 CLDN14 CPO TAS1R2 LRRC43 PRR20G LMO4 CST11 MUC5AC RXFP4 RFC3 PLB1 PRSS21 SLC22A7 XAF1 ENTHD1
SH3TC2 PAGE4 MRGPRE CNN2 CDX2 FGL1 ODF4 CRY2 ASTN2 CRYGN GUCY2F FPR1 MRC1 SEBOX PRL ZNF570 PKM MAS1 TOMM20L ABHD1 ATG5 CD1E ADAT3 GLYCTK SPATA4
HRCT1 TBC1D28 PLCB2 MEIG1 GOLGA8K TTI1 HBD TSPAN4 CHRNA1 KCNH3 LBX2 ZNF692 FXR2 TAS2R60 NNMT MYF6 C1GALT1C1L CDHR5 SLC17A8 ECM1 CTSH TXNL4B SPDYE11 GRIP2 ANXA13
PLA2G4E TRIM15 BCL10 RGPD3 MAGEB1 ZNF534 SRRM2
